Organism: Homo sapiens
Source: Harmonizome dataset Tahoe Therapeutics Tahoe 100M Perturbation Atlas
Set type: drug perturbation
Association: gene-drug perturbation associations by differential expression of gene following drug perturbation
Measurement: gene expression by RNA-seq

Increased expression (100):
- WAC (WW domain containing adaptor with coiled-coil)
- ANKRD11 (ankyrin repeat domain 11)
- SCD (stearoyl-CoA desaturase)
- EIF1 (eukaryotic translation initiation factor 1)
- TOP2A (DNA topoisomerase II alpha)
- WWOX (WW domain containing oxidoreductase)
- USP34 (ubiquitin specific peptidase 34)
- RBM39 (RNA binding motif protein 39)
- HERC4 (HECT and RLD domain containing E3 ubiquitin protein ligase 4)
- KLRD1 (killer cell lectin like receptor D1)
- ARIH1 (ariadne RBR E3 ubiquitin protein ligase 1)
- UBR2 (ubiquitin protein ligase E3 component n-recognin 2)
- BIRC6 (baculoviral IAP repeat containing 6)
- EIF5 (eukaryotic translation initiation factor 5)
- PHF3 (PHD finger protein 3)
- CDK13 (cyclin dependent kinase 13)
- DSCAM (DS cell adhesion molecule)
- SYNE2 (spectrin repeat containing nuclear envelope protein 2)
- ARB2A (ARB2 cotranscriptional regulator A)
- CHD1 (chromodomain helicase DNA binding protein 1)
- NIPBL (NIPBL cohesin loading factor)
- SOS2 (SOS Ras/Rho guanine nucleotide exchange factor 2)
- TNRC6B (trinucleotide repeat containing adaptor 6B)
- RAB3GAP1 (RAB3 GTPase activating protein catalytic subunit 1)
- VPS13B (vacuolar protein sorting 13 homolog B)
- PUM2 (pumilio RNA binding family member 2)
- CCNG2 (cyclin G2)
- VTI1A (vesicle transport through interaction with t-SNAREs 1A)
- TPR (translocated promoter region, nuclear basket protein)
- GFPT1 (glutamine--fructose-6-phosphate transaminase 1)
- KAZN (kazrin, periplakin interacting protein)
- CNOT1 (CCR4-NOT transcription complex subunit 1)
- SMOC1 (SPARC related modular calcium binding 1)
- FTO (FTO alpha-ketoglutarate dependent dioxygenase)
- CFLAR (CASP8 and FADD like apoptosis regulator)
- DYNC1H1 (dynein cytoplasmic 1 heavy chain 1)
- TRPM7 (transient receptor potential cation channel subfamily M member 7)
- DDX39B (DExD-box helicase 39B)
- ARID4B (AT-rich interaction domain 4B)
- MARK3 (microtubule affinity regulating kinase 3)
- GOLGB1 (golgin B1)
- LARP4B (La ribonucleoprotein 4B)
- OGA (O-GlcNAcase)
- DOCK3 (dedicator of cytokinesis 3)
- SMG1 (SMG1 nonsense mediated mRNA decay associated PI3K related kinase)
- NFAT5 (nuclear factor of activated T cells 5)
- PMEPA1 (prostate transmembrane protein, androgen induced 1)
- MED13 (mediator complex subunit 13)
- ATF4 (activating transcription factor 4)
- NCKAP1 (NCK associated protein 1)
- ZZEF1 (zinc finger ZZ-type and EF-hand domain containing 1)
- BRD2 (bromodomain containing 2)
- RPS4Y1 (ribosomal protein S4 Y-linked 1)
- JMJD1C (jumonji domain containing 1C)
- FUS (FUS DNA/RNA binding protein)
- EXOC6B (exocyst complex component 6B)
- FNIP1 (folliculin interacting protein 1)
- AFF4 (ALF transcription elongation factor 4)
- UMAD1 (UBAP1-MVB12-associated (UMA) domain containing 1)
- AATF (apoptosis antagonizing transcription factor)
- KMT2C (lysine methyltransferase 2C)
- FNBP4 (formin binding protein 4)
- ARFGEF1 (ARF guanine nucleotide exchange factor 1)
- ANKHD1 (ankyrin repeat and KH domain containing 1)
- AKAP9 (A-kinase anchoring protein 9)
- MATR3 (matrin 3)
- CUX1 (cut like homeobox 1)
- CDK19 (cyclin dependent kinase 19)
- BBS9 (Bardet-Biedl syndrome 9)
- GGNBP2 (gametogenetin binding protein 2)
- TTLL10 (tubulin tyrosine ligase like 10)
- CAMKMT (calmodulin-lysine N-methyltransferase)
- ARID4A (AT-rich interaction domain 4A)
- LRPPRC (leucine rich pentatricopeptide repeat containing)
- EIF4G2 (eukaryotic translation initiation factor 4 gamma 2)
- TMEM135 (transmembrane protein 135)
- SQSTM1 (sequestosome 1)
- ARFGEF2 (ARF guanine nucleotide exchange factor 2)
- RALGAPB (Ral GTPase activating protein non-catalytic subunit beta)
- ARHGEF12 (Rho guanine nucleotide exchange factor 12)
- PPP2R5E (protein phosphatase 2 regulatory subunit B'epsilon)
- PHIP (PHIP subunit of CUL4-Ring ligase complex)
- RB1CC1 (RB1 inducible coiled-coil 1)
- CAMTA1 (calmodulin binding transcription activator 1)
- PPP1R15A (protein phosphatase 1 regulatory subunit 15A)
- EPG5 (ectopic P-granules 5 autophagy tethering factor)
- HSPA8 (heat shock protein family A (Hsp70) member 8)
- NUP153 (nucleoporin 153)
- ZNF451 (zinc finger protein 451)
- HLA-E (major histocompatibility complex, class I, E)
- WDR70 (WD repeat domain 70)
- NCOA2 (nuclear receptor coactivator 2)
- HERC1 (HECT and RLD domain containing E3 ubiquitin protein ligase family member 1)
- RNF145 (ring finger protein 145)
- WDFY3 (WD repeat and FYVE domain containing 3)
- WDR49 (WD repeat domain 49)
- TP53BP1 (tumor protein p53 binding protein 1)
- WAPL (WAPL cohesin release factor)
- ZC3H11A (zinc finger CCCH-type containing 11A)
- VIRMA (vir like m6A methyltransferase associated)

Decreased expression (100):
- MT2A (metallothionein 2A)
- GAPDH (glyceraldehyde-3-phosphate dehydrogenase)
- HSP90AA1 (heat shock protein 90 alpha family class A member 1)
- ERO1A (endoplasmic reticulum oxidoreductase 1 alpha)
- VIM (vimentin)
- TMSB10 (thymosin beta 10)
- AKAP12 (A-kinase anchoring protein 12)
- TM4SF1 (transmembrane 4 L six family member 1)
- GRAMD1B (GRAM domain containing 1B)
- TFPI2 (tissue factor pathway inhibitor 2)
- ACTG1 (actin gamma 1)
- IGF2 (insulin like growth factor 2)
- IER3 (immediate early response 3)
- PM20D1 (peptidase M20 domain containing 1)
- HSP90B1 (heat shock protein 90 beta family member 1)
- POTEF (POTE ankyrin domain family member F)
- TXNRD1 (thioredoxin reductase 1)
- CMIP (c-Maf inducing protein)
- CXCL8 (C-X-C motif chemokine ligand 8)
- S100A6 (S100 calcium binding protein A6)
- PLOD2 (procollagen-lysine,2-oxoglutarate 5-dioxygenase 2)
- PTMA (prothymosin alpha)
- GPRC5A (G protein-coupled receptor class C group 5 member A)
- FTH1 (ferritin heavy chain 1)
- FTL (ferritin light chain)
- FGB (fibrinogen beta chain)
- ITGB1 (integrin subunit beta 1)
- STC1 (stanniocalcin 1)
- COXFA4L3 (cytochrome c oxidase associated subunit FA4L3)
- BIRC3 (baculoviral IAP repeat containing 3)
- LDHA (lactate dehydrogenase A)
- SAMD4A (sterile alpha motif domain containing 4A)
- SRGAP1 (SLIT-ROBO Rho GTPase activating protein 1)
- ASPH (aspartate beta-hydroxylase)
- PKM (pyruvate kinase M1/2)
- NEDD4L (NEDD4 like E3 ubiquitin protein ligase)
- STAT3 (signal transducer and activator of transcription 3)
- HSPA5 (heat shock protein family A (Hsp70) member 5)
- RPL23 (ribosomal protein L23)
- EGR1 (early growth response 1)
- S100A10 (S100 calcium binding protein A10)
- CRIM1 (cysteine rich transmembrane BMP regulator 1)
- BICC1 (BicC family RNA binding protein 1)
- DOCK5 (dedicator of cytokinesis 5)
- PYGL (glycogen phosphorylase L)
- THSD4 (thrombospondin type 1 domain containing 4)
- FAM107B (family with sequence similarity 107 member B)
- DOCK4 (dedicator of cytokinesis 4)
- RERE (arginine-glutamic acid dipeptide repeats)
- EGFR (epidermal growth factor receptor)
- ACTN1 (actinin alpha 1)
- NCEH1 (neutral cholesterol ester hydrolase 1)
- SHANK2 (SH3 and multiple ankyrin repeat domains 2)
- RPLP1 (ribosomal protein lateral stalk subunit P1)
- HDAC9 (histone deacetylase 9)
- PFN1 (profilin 1)
- RPL19 (ribosomal protein L19)
- TBC1D8 (TBC1 domain family member 8)
- MYOF (myoferlin)
- PABPC1 (poly(A) binding protein cytoplasmic 1)
- TPD52 (tumor protein D52)
- RPS21 (ribosomal protein S21)
- RAD51B (RAD51 paralog B)
- MCL1 (MCL1 apoptosis regulator, BCL2 family member)
- IMMP2L (inner mitochondrial membrane peptidase subunit 2)
- HMGA1 (high mobility group AT-hook 1)
- P4HB (prolyl 4-hydroxylase subunit beta)
- OSMR (oncostatin M receptor)
- PDIA6 (protein disulfide isomerase family A member 6)
- ANXA2 (annexin A2)
- PDLIM5 (PDZ and LIM domain 5)
- ERBIN (erbb2 interacting protein)
- IGFBP4 (insulin like growth factor binding protein 4)
- PPP3CA (protein phosphatase 3 catalytic subunit alpha)
- IGFBP3 (insulin like growth factor binding protein 3)
- UBASH3B (ubiquitin associated and SH3 domain containing B)
- KCNQ5 (potassium voltage-gated channel subfamily Q member 5)
- RTN4 (reticulon 4)
- ANGPTL4 (angiopoietin like 4)
- NAV3 (neuron navigator 3)
- ENO1 (enolase 1)
- PLS3 (plastin 3)
- IL6 (interleukin 6)
- PDIA3 (protein disulfide isomerase family A member 3)
- RPS6 (ribosomal protein S6)
- GLIS3 (GLIS family zinc finger 3)
- ETS1 (ETS proto-oncogene 1, transcription factor)
- FLNB (filamin B)
- NQO1 (NAD(P)H quinone dehydrogenase 1)
- LAMB1 (laminin subunit beta 1)
- EFNA5 (ephrin A5)
- ZMYND8 (zinc finger MYND-type containing 8)
- PRDX1 (peroxiredoxin 1)
- ITGA2 (integrin subunit alpha 2)
- USP3 (ubiquitin specific peptidase 3)
- SERPINE2 (serpin family E member 2)
- SPTBN1 (spectrin beta, non-erythrocytic 1)
- S100A11 (S100 calcium binding protein A11)
- NEBL (nebulette)
- NNMT (nicotinamide N-methyltransferase)

Set: GSK1059615_NCI-H2030
GSK1059615 perturbation in NCI-H2030 cell line (Tahoe Therapeutics)
